Organism: Homo sapiens
Source: Enrichr library LINCS L1000 Chem Pert
Set type: genes differentially expressed after treatment with a drug or compound
Resource: https://clue.io/

Up-regulated or higher (117):
ABCA1, ABCG1, ACKR3, ADA2, AHNAK, AMIGO2, ANXA4, AREG, ATP9A, BHLHE41, CD14, CD24, CD55, CFD, COL18A1, CREB1, CREBL2, CST1, CTDSP2, CX3CR1, CXCL2, CXCL3, CXCL5, DIAPH2, DLK1,
DSG2, DUSP22, DUSP4, EEF1B2, EFNA1, EGFR, EIF3E, EIF3F, EIF3G, EIF4B, EPHB2, ETHE1, F13A1, F2RL1, FBN2, FCGBP, FNBP1, FTH1, GNAI1, GRN, GULP1, HBP1, HDAC9, HMGA2, IGBP1,
IGF1R, IGF2BP2, IGHMBP2, IL1A, IL1B, IL6, IMPDH2, INPP4B, IRS1, JAG1, KIZ, KYNU, LAMA3, LAMB3, LAMC2, LGALS3, LPP, LTA4H, LTBP4, MAFF, MAN2B1, MMP1, MTA1, MTSS1, NAP1L1,
NOP53, NPC1, OGT, OXA1L, PABPC4, PAPSS2, PDCD4, PHF20, PLCB4, PLEKHA5, RAP1GAP2, RBKS, RGS10, RGS5, RNASET2, RPL31, SAT1, SCG5, SCGB1D2, SCGB2A1, SLC16A6, SLC38A1, SNHG32, SOD2, SPATA20,
SPATA7, SQSTM1, SST, ST18, SYNE3, TFPI2, TGFB1I1, TGFB2, TIMP2, TPP1, VAT1, VNN1, VPS13B, VPS13C, ZBED2, ZFP36L2, ZNF277

Down-regulated or lower (143):
GATA3, DEPDC1, RAD51C, GCLM, CCNF, DLGAP5, ASPM, H4C3, CDC6, PLS1, DTL, MSMO1, POLE2, GBP1, MAD2L1, CKS1B, CEP55, TAP1, SCML1, SUV39H1, TPX2, NRGN, KIF20A, MELK, SUB1,
PSAT1, DBI, SLC16A3, EMP2, NAT1, NME1, OIP5, AURKA, GINS2, HAT1, CDCA3, ANP32E, PLAC8, ERG28, TSPAN13, CENPE, MYBL2, HSPB1, KIF23, CYP1B1, PRC1, NCAPH, AQP3, HACD3, EBP,
PBK, RAD51AP1, FOXM1, NDC80, TMPO, CENPU, BIRC5, GTSE1, ZWINT, DNAJC9, PARP2, GTF2A2, MYCBP, MKI67, BUB1, HCP5, POLR3K, RPA2, DHCR24, CDC42, LPL, PLK1, TUBG1, NCAPG, RACGAP1,
UBE2C, ACSL1, LSM5, NET1, TK1, KIFBP, MALL, EZH2, CCL19, H2AX, TIMM8B, CDC25A, FEN1, TECR, HMMR, AUTS2, CDCA8, LMNB1, MCAM, CENPA, HOXC6, KRT15, SDF2L1, CKS2, LSM4,
KCNE4, CCNA2, LUM, SC5D, DDIT4, ASF1B, CXCL12, YKT6, FDFT1, CDKN3, PCLAF, FGFR3, KIF18B, NPY, CIT, ATAD2, IGFBP2, DHCR7, SFTPA2, SRSF3, UBE2S, GRIA2, MAGED1, PHGDH, NUSAP1,
HMGCS1, SPC25, SPINK5, SKP2, IDI1, MCM10, CNN3, UQCR10, PSMB8, PPP1R3C, ENO1, TOP2A, CDK1, RRM2, RFC5, PKP1, SPP1, NEK2

Gene set: LJP006 HME1 24H-AZD-8055-0.12
